# CPC006 RMUGS 6H-b675700.cdx-0.04

Organism: Homo sapiens
Source: Enrichr library LINCS L1000 Chem Pert
Set type: genes differentially expressed after treatment with a drug or compound
Resource: https://clue.io/

Up-regulated or higher (78):
- CENPC (centromere protein C)
- CCL25 (C-C motif chemokine ligand 25)
- GYS1 (glycogen synthase 1)
- CENPN (centromere protein N)
- AKAP13 (A-kinase anchoring protein 13)
- HNRNPL (heterogeneous nuclear ribonucleoprotein L)
- ABCC5 (ATP binding cassette subfamily C member 5)
- SMC1A (structural maintenance of chromosomes 1A)
- TMEM97 (transmembrane protein 97)
- CTBP1 (C-terminal binding protein 1)
- LMTK1 (lemur tail kinase 1)
- SH3BP5 (SH3 domain binding protein 5)
- AURKA (aurora kinase A)
- EML3 (EMAP like 3)
- CLDN7 (claudin 7)
- DBH (dopamine beta-hydroxylase)
- INVS (inversin)
- DMAC2 (distal membrane arm assembly component 2)
- CCL2 (C-C motif chemokine ligand 2)
- XBP1 (X-box binding protein 1)
- ATP6V0C (ATPase H+ transporting V0 subunit c)
- ALDOB (aldolase, fructose-bisphosphate B)
- ARRB2 (arrestin beta 2)
- TCERG1 (transcription elongation regulator 1)
- LOXL1 (lysyl oxidase like 1)
- NR0B1 (nuclear receptor subfamily 0 group B member 1)
- PHKB (phosphorylase kinase regulatory subunit beta)
- TSKU (tsukushi, small leucine rich proteoglycan)
- CHD3 (chromodomain helicase DNA binding protein 3)
- UBE2C (ubiquitin conjugating enzyme E2 C)
- NR0B2 (nuclear receptor subfamily 0 group B member 2)
- ADH5 (alcohol dehydrogenase 5 (class III), chi polypeptide)
- HNRNPAB (heterogeneous nuclear ribonucleoprotein A/B)
- DNAJC24 (DnaJ heat shock protein family (Hsp40) member C24)
- ANKRD36BP2 (ankyrin repeat domain 36B pseudogene 2)
- MELK (maternal embryonic leucine zipper kinase)
- FMO2 (flavin containing dimethylaniline monoxygenase 2)
- CHD7 (chromodomain helicase DNA binding protein 7)
- ARID5B (AT-rich interaction domain 5B)
- CRY2 (cryptochrome circadian regulator 2)
- EP300 (EP300 lysine acetyltransferase)
- HOMER2 (homer scaffold protein 2)
- AMDHD2 (amidohydrolase domain containing 2)
- MPIG6B (megakaryocyte and platelet inhibitory receptor G6b)
- CCDC59 (coiled-coil domain containing 59)
- C11orf71 (chromosome 11 open reading frame 71)
- BBX (BBX high mobility group box domain containing)
- CLN3 (CLN3 lysosomal/endosomal transmembrane protein, battenin)
- ASRGL1 (asparaginase and isoaspartyl peptidase 1)
- AP2S1 (adaptor related protein complex 2 subunit sigma 1)
- CASKIN2 (CASK interacting protein 2)
- AKR1B1 (aldo-keto reductase family 1 member B)
- NOS3 (nitric oxide synthase 3)
- STX1A (syntaxin 1A)
- WASHC3 (WASH complex subunit 3)
- ARHGAP25 (Rho GTPase activating protein 25)
- DNTTIP2 (deoxynucleotidyltransferase terminal interacting protein 2)
- KLHL21 (kelch like family member 21)
- SLC27A3 (solute carrier family 27 member 3)
- CAPRIN1 (cell cycle associated protein 1)
- STK38 (serine/threonine kinase 38)
- COMMD8 (COMM domain containing 8)
- CDHR1 (cadherin related family member 1)
- UBE3B (ubiquitin protein ligase E3B)
- CARMIL1 (capping protein regulator and myosin 1 linker 1)
- ANKRD12 (ankyrin repeat domain 12)
- PTK2B (protein tyrosine kinase 2 beta)
- UBQLN2 (ubiquilin 2)
- ERLIN1 (ER lipid raft associated 1)
- AASS (aminoadipate-semialdehyde synthase)
- AMACR (alpha-methylacyl-CoA racemase)
- BRAP (BRCA1 associated protein)
- KIF5C (kinesin family member 5C)
- NOP16 (NOP16 nucleolar protein)
- EIF4B (eukaryotic translation initiation factor 4B)
- PHGDH (phosphoglycerate dehydrogenase)
- GAPDH (glyceraldehyde-3-phosphate dehydrogenase)
- CENPS (centromere protein S)

Down-regulated or lower (52):
- ABR (ABR activator of RhoGEF and GTPase)
- ADK (adenosine kinase)
- ALDH9A1 (aldehyde dehydrogenase 9 family member A1)
- ALDOA (aldolase, fructose-bisphosphate A)
- ANK1 (ankyrin 1)
- APC2 (APC regulator of Wnt signaling pathway 2)
- APOBEC3G (apolipoprotein B mRNA editing enzyme catalytic subunit 3G)
- APRT (adenine phosphoribosyltransferase)
- ARID3B (AT-rich interaction domain 3B)
- ATP2B3 (ATPase plasma membrane Ca2+ transporting 3)
- ATP8B2 (ATPase phospholipid transporting 8B2)
- BBS4 (Bardet-Biedl syndrome 4)
- BMP7 (bone morphogenetic protein 7)
- BNIP3 (BCL2 interacting protein 3)
- CADM4 (cell adhesion molecule 4)
- CLEC1B (C-type lectin domain family 1 member B)
- COPZ1 (coat protein complex I subunit zeta 1)
- CORO1A (coronin 1A)
- CRYZ (crystallin zeta)
- CTSS (cathepsin S)
- CTSZ (cathepsin Z)
- CTTN (cortactin)
- CYLD (CYLD lysine 63 deubiquitinase)
- EBP (EBP cholestenol delta-isomerase)
- EFCAB11 (EF-hand calcium binding domain 11)
- ENDOU (endonuclease, poly(U) specific)
- EPAS1 (endothelial PAS domain protein 1)
- EYA2 (EYA transcriptional coactivator and phosphatase 2)
- FRMPD4 (FERM and PDZ domain containing 4)
- FXYD6 (FXYD domain containing ion transport regulator 6)
- FZD9 (frizzled class receptor 9)
- HBS1L (HBS1 like translational GTPase)
- HSPA13 (heat shock protein family A (Hsp70) member 13)
- HSPG2 (heparan sulfate proteoglycan 2)
- IGHMBP2 (immunoglobulin mu DNA binding protein 2)
- KCNA3 (potassium voltage-gated channel subfamily A member 3)
- KCNK7 (potassium two pore domain channel subfamily K member 7)
- KIF3B (kinesin family member 3B)
- LHX1 (LIM homeobox 1)
- LST1 (leukocyte specific transcript 1)
- NPM1 (nucleophosmin 1)
- NPR2 (natriuretic peptide receptor 2)
- PCBD1 (pterin-4 alpha-carbinolamine dehydratase 1)
- RUVBL1 (RuvB like AAA ATPase 1)
- TGFBR2 (transforming growth factor beta receptor 2)
- TOR1AIP1 (torsin 1A interacting protein 1)
- ZNF787 (zinc finger protein 787)
- ZNF79 (zinc finger protein 79)
- ZSCAN12 (zinc finger and SCAN domain containing 12)
- ZSCAN16 (zinc finger and SCAN domain containing 16)
- ZYX (zyxin)
- ZZEF1 (zinc finger ZZ-type and EF-hand domain containing 1)
